LJP008 HA1E 24H-NU-7026-10
Homo sapiens, Enrichr library LINCS L1000 Chem Pert

Set type: genes differentially expressed after treatment with a drug or compound
Resource: https://clue.io/

Up-regulated or higher (33):
- PPBP (pro-platelet basic protein)
- PBX3 (PBX homeobox 3)
- DKK1 (dickkopf Wnt signaling pathway inhibitor 1)
- EIF5A (eukaryotic translation initiation factor 5A)
- CDKN2C (cyclin dependent kinase inhibitor 2C)
- DLK1 (delta like non-canonical Notch ligand 1)
- SOX4 (SRY-box transcription factor 4)
- FILIP1L (filamin A interacting protein 1 like)
- INHBB (inhibin subunit beta B)
- F2R (coagulation factor II thrombin receptor)
- PCP4 (Purkinje cell protein 4)
- NEDD9 (neural precursor cell expressed, developmentally down-regulated 9)
- AREG (amphiregulin)
- APOE (apolipoprotein E)
- FBN1 (fibrillin 1)
- REPIN1 (replication initiator 1)
- HOXB7 (homeobox B7)
- MFAP5 (microfibril associated protein 5)
- EDN1 (endothelin 1)
- OSR2 (odd-skipped related transciption factor 2)
- EAPP (E2F associated phosphoprotein)
- FGG (fibrinogen gamma chain)
- HBB (hemoglobin subunit beta)
- MSX1 (msh homeobox 1)
- PCOLCE (procollagen C-endopeptidase enhancer)
- INSR (insulin receptor)
- ZBTB18 (zinc finger and BTB domain containing 18)
- COL5A2 (collagen type V alpha 2 chain)
- ACTA2 (actin alpha 2, smooth muscle)
- ACKR3 (atypical chemokine receptor 3)
- CASP2 (caspase 2)
- TXNIP (thioredoxin interacting protein)
- EDN3 (endothelin 3)

Down-regulated or lower (39):
CPB1, LTF, WNT5A, SEL1L3, PRAME, ENPP2, PTGER4, CITED2, FABP5, SCD, HPGD, COL4A6, CFB, DMTF1, NRIP1, CSTA, GRB14, PAPSS2, DDIT4, IGFBP2, COL4A5, DENND1B, GPNMB, RBM15B, TSPYL5,
NAV3, ARMCX2, LMO4, H2BC5, EIF1, PMP22, SRGN, PIK3R1, IGHM, MS4A3, CREB1, DHCR24, CTSC, MAP7
